Dapagliflozin ((2S)-1,2-propanediol, hydrate)_NCI-H1792
Homo sapiens, Harmonizome dataset Tahoe Therapeutics Tahoe 100M Perturbation Atlas

Dapagliflozin ((2S)-1,2-propanediol, hydrate) perturbation in NCI-H1792 cell line (Tahoe Therapeutics)

Set type: drug perturbation
Association: gene-drug perturbation associations by differential expression of gene following drug perturbation
Measurement: gene expression by RNA-seq

Increased expression (100):
PCBP2, SMAD3, NAMPT, GPRC5A, SOD2, FNDC3B, RUNX2, ATP13A3, ELL2, UBR5, SDK1, KDM3A, FHIP1A, FAM13A, HIF1A, GRB10, RBM39, WAC, RICTOR, SERPINE1, HELZ, PDK3, JARID2, ERO1A, MYH9,
PARP8, HNRNPA1, MEF2A, EEF2, EREG, RAB8B, TRIO, UGCG, USP3, ITGB1, RBPJ, APP, ABTB2, SIK3, MYO1B, SPAG9, OGA, SETD5, PTGS2, KMT2C, MAP4K4, PARD3, BASP1, PELI1, UBA6,
LOXL2, NUP58, FLNB, CACNA2D3, FAM107B, TNIP1, MARCHF6, NR3C1, ANKRD11, PTPRJ, SSBP2, CD44, TGM2, TIPARP, CXCL8, NEK7, RNF145, CCNL1, PLA2G4A, MB21D2, TBC1D8, PTK2, HIVEP2, PIAS2, NDRG1,
MYO10, MAP3K2, ADD3, CTNND1, HIPK2, NEDD4L, DYRK1A, HOOK2, NBAS, PHIP, XPO1, ECE1, AKAP13, WDR45B, TXNRD1, GPAT3, AGFG1, ADAM9, RIOK3, FTH1, MED13L, CYP1B1, UBE2H, MAP2K1, CTNNB1

Decreased expression (100):
TMSB10, VIM, FN1, LOX, CD55, DPYD, ITPR1, IGFBP3, HMGA2, SYT1, GLCCI1, DST, MAGI2, EHBP1, ANTXR2, ZNF804A, CDH13, ZBTB20, AKAP9, MAML3, MBD5, ASH1L, SERPINE2, BPTF, RPS19,
GAPDH, MSRB3, MYO9A, RPLP1, NTN4, STXBP5, SEMA3A, RBMS3, RASAL2, EXOC4, HERC4, IFI16, TAS2R14, SUMF1, DDIT3, RAD51B, P4HB, CACNA2D1, TMSB4X, PSD3, OXR1, MECOM, LMAN1, HM13, FNIP1,
SAMD9, ABCA6, TTC3, CANX, GOLGB1, MAML2, ZMYND8, KCNQ5, LRRFIP1, SEPTIN2, PAPPA, ARHGAP5, AHNAK, FBN1, CHD9, ZCCHC7, PRKCA, GCC2, PCNX4, PTPRB, ATM, RPL35A, RALA, PTPRR, TBL1X,
ARHGAP24, PTPRK, PPP3CA, BTBD9, MRPS6, PRSS23, BTG1, PITPNC1, MAP1B, HDLBP, ENOSF1, FAM114A1, IMMP2L, CUX1, SCAPER, ANKIB1, RSU1, NRP1, SLC38A2, TIMP3, ERN1, VCL, R3HDM2, RPL34, PRH1
